Gene set: CPC005 A549 6H-dilazep dihydrochloride-10.0
Species: Homo sapiens
Database: Enrichr library LINCS L1000 Chem Pert
Set type: genes differentially expressed after treatment with a drug or compound
Resource: https://clue.io/

Up-regulated or higher (28):
- ACBD3 (acyl-CoA binding domain containing 3)
- AICDA (activation induced cytidine deaminase)
- ANKRA2 (ankyrin repeat family A member 2)
- ASAP3 (ArfGAP with SH3 domain, ankyrin repeat and PH domain 3)
- BBX (BBX high mobility group box domain containing)
- BMP7 (bone morphogenetic protein 7)
- CACYBP (calcyclin binding protein)
- CASP10 (caspase 10)
- CBFA2T2 (CBFA2/RUNX1 partner transcriptional co-repressor 2)
- CCHCR1 (coiled-coil alpha-helical rod protein 1)
- CHD7 (chromodomain helicase DNA binding protein 7)
- CLTA (clathrin light chain A)
- CLTB (clathrin light chain B)
- CYP2A7 (cytochrome P450 family 2 subfamily A member 7)
- DLGAP4 (DLG associated protein 4)
- DSG2 (desmoglein 2)
- EI24 (EI24 autophagy associated transmembrane protein)
- GNB5 (G protein subunit beta 5)
- GYG2 (glycogenin 2)
- LSM14A (LSM14A mRNA processing body assembly factor)
- MARS1 (methionyl-tRNA synthetase 1)
- MEAK7 (MTOR associated protein MEAK7)
- NOTCH1 (notch receptor 1)
- P4HA2 (prolyl 4-hydroxylase subunit alpha 2)
- PREPL (prolyl endopeptidase like)
- SCRN1 (secernin 1)
- SMC3 (structural maintenance of chromosomes 3)
- ZNF821 (zinc finger protein 821)

Down-regulated or lower (55):
- AAGAB (alpha and gamma adaptin binding protein)
- ADRA1A (adrenoceptor alpha 1A)
- AK2 (adenylate kinase 2)
- ANXA11 (annexin A11)
- APEH (acylaminoacyl-peptide hydrolase)
- AURKA (aurora kinase A)
- CCKAR (cholecystokinin A receptor)
- CETN2 (centrin 2)
- CFH (complement factor H)
- CLN5 (CLN5 lysosomal BMP synthase)
- CRBN (cereblon)
- CRTAP (cartilage associated protein)
- CYP1A2 (cytochrome P450 family 1 subfamily A member 2)
- CYP51A1 (cytochrome P450 family 51 subfamily A member 1)
- EN1 (engrailed homeobox 1)
- ERC2 (ELKS/RAB6-interacting/CAST family member 2)
- FBXO9 (F-box protein 9)
- FUBP1 (far upstream element binding protein 1)
- IL16 (interleukin 16)
- KAZALD1 (Kazal type serine peptidase inhibitor domain 1)
- KCTD5 (potassium channel tetramerization domain containing 5)
- KLHL35 (kelch like family member 35)
- KRT31 (keratin 31)
- LOC339290
- NR2E3 (nuclear receptor subfamily 2 group E member 3)
- NRIP3 (nuclear receptor interacting protein 3)
- PLSCR2 (phospholipid scramblase 2)
- PLXDC1 (plexin domain containing 1)
- PLXNA1 (plexin A1)
- PLXNB1 (plexin B1)
- PODXL (podocalyxin like)
- POP5 (POP5 ribonuclease P/MRP subunit)
- PPP2R5D (protein phosphatase 2 regulatory subunit B'delta)
- PVR (PVR cell adhesion molecule)
- RFPL2 (ret finger protein like 2)
- RFX1 (regulatory factor X1)
- RIMS2 (regulating synaptic membrane exocytosis 2)
- RNASEH2A (ribonuclease H2 subunit A)
- RPL18 (ribosomal protein L18)
- SERPINB3 (serpin family B member 3)
- SIKE1 (suppressor of IKBKE 1)
- SLC14A2 (solute carrier family 14 member 2)
- SLC22A1 (solute carrier family 22 member 1)
- SLC29A1 (solute carrier family 29 member 1 (Augustine blood group))
- SLC30A10 (solute carrier family 30 member 10)
- SLC38A6 (solute carrier family 38 member 6)
- SLC38A7 (solute carrier family 38 member 7)
- SMYD3 (SET and MYND domain containing 3)
- SNAPC3 (small nuclear RNA activating complex polypeptide 3)
- SOD2 (superoxide dismutase 2)
- SPINK2 (serine peptidase inhibitor Kazal type 2)
- SPPL2B (signal peptide peptidase like 2B)
- SRC (SRC proto-oncogene, non-receptor tyrosine kinase)
- SRPK3 (SRSF protein kinase 3)
- SSTR3 (somatostatin receptor 3)
